Organism: Mus musculus
Source: Enrichr library Disease Perturbations from GEO
Set type: genes differentially expressed in disease samples or models against controls
Resource: http://www.ncbi.nlm.nih.gov/geo/

Up-regulated or higher (327):
1010001B22Rik, 1700001G17Rik, 1700001K19Rik, 1700008P02Rik, 1700012B09Rik, 1700016D18Rik, 1700018B24Rik, 1700028I16Rik, 1700031C06Rik, 1700120K04Rik, 1700123O21Rik, 1810009J06Rik, 2010001K21Rik, 2210408I21Rik, 2210409E12Rik, 2900097C17RIK, 4632411P08Rik, 4922502B01Rik, 4930423M02Rik, 4930431C11Rik, 4930447A16Rik, 4930458K08Rik, 4930473O22Rik, 4930500G05Rik, 4930505N22Rik,
4930509K18Rik, 4930545L23Rik, 4930564C03Rik, 4930564D02Rik, 4930572G02Rik, 4930579G18Rik, 4930597L12Rik, 4933406J09Rik, 4933416M06Rik, 4933423L19Rik, 5730412P04Rik, 5730460C07Rik, 8030474K03Rik, 9030613N10Rik, 9530020O07Rik, A130019P10Rik, A1cf, A530088E08Rik, Abca4, Acot5, Acoxl, Acsm3, Actc1dt, Adad1, Adamts4,
AI043046, AI462521, Aire, Alox12e, Aoc3, Apon, Aqp1, Aqp12, Atp1a4, AU022121, AU022297, AU022793, B430319G15Rik, B4galnt2, Bbc3, BC005685, BC016548, BC023105, Bcat2, Bfsp2, Bst2, C030044M21Rik, C1ql1, C1ql2, C230079E05Rik,
C330006P03Rik, C430002N11Rik, C76554, C78505, C78651, C79461, C81615, C85395, Ca14, Calml4, Capn11, Ccl6, Ccnb3, Cct8l1, Cd209c, Cd300lf, Cd9, Cdcp1, Cers2, Chodl, Cks1brt, Cldn11, Cldn2, Cldn4, Clic6,
Cnga2, Col8a2, Col9a3, Colq, Cox8b, Creg2, Creld2, Crnde, Cryab, Cxcl10, Cyp2c29, Cyp2c54, Cyp2c70, Cytl1, D18Ertd169e, D5Ertd215e, D730035F11Rik, D7Ertd481e, D7Ertd59e, D930050J11, Dct, Defb11, Defb21, Defb45, Dhrs2,
Dlx3, Dmkn, Dnajb14, Dyrk1b, E330012B07Rik, E330034G19Rik, Ecrg4, Efhb, Egr2, Egr3, Lbp, Elovl7, Emilin3, Enpp2, Erdr1x, F11, F5, Fbxo32, Fbxw16, Fcmr, Ferd3l, Fev, Fgf16, Folr1, Fos,
Foxj1, Frs3os, Ftcd, G530011O06Rik, Gata1, Ggt6, Gipr, Gjc3, Gkn2, Glra1, Gm10375, Gm11545, Gm17244, GM19491, Gm19619, Gm5547, Gm7694, Gm7788, Gm9757, Gsdmc2, Gsx2, H2-Aa, H2-DMb1, H2-Q8, H2ac23,
H3c15, H3c4, Hba-x, Higd1c, Hpd, Hspa1b, Hspa5, Hspb1, Htr1b, Htra4, Ier5, Ifi27l2a, Ifi27l2b, Ifi47, Igfbp2, Igkv6-23, Il12rb2, Il1b, Ins1, Isl2, Islr2, Kcne2, Kcnj13, Keg1, Klf10,
Klk6, Krt18, Krt33a, Krt85, Krtap4-25, Krtap6-3, Lce1h, Lce1i, Lce1l, Lcn8, Lct, Lexis1, Lgals3bp, LOC100504854, LOC101056043, Ltc4s, Magea4, Mal, Mbd3l1, Mcemp1, Mcpt-ps1, Mefv, Mep1a, Mfsd6l, Mog,
Naip2, Nemp1, Niban3, Arc, Nphs1, Nts, Nxph4, Obox3, Oca2, OLFR64, Optc, Or6e1, Otx2, Pcdhb5, Pcolce2, Pde6g, Phox2a, Pla2g5, Plac8, Plin4, Pnlip, Proscos, Prr18, Prr32, Prss42,
Pspn, Tep1, Ptprcap, Ptprjos1, Pyy, Rasl10a, Rnase1, Ropn1, Sdf2l1, Sec14l5, Serpinb1b, Serpinb6e, Serpinh1, Slamf9, Slc1a7, Slc22a1, Slc25a13, Slc2a12, Slc2a5, Slc36a3, Slc4a2, Slc4a5, Slc4a9, Slc6a18, Slc6a3,
Slc6a4, Smad6, Sostdc1, Spaca7, Spata13, Sprr2i, Spz1, Steap1, Syde2, Tbc1d22bos, Tent5a, Tex47, Tgm3, Them7, Tm6sf2, Tmem267, Tmem61, Tmem79, Tmem98, Tmprss11a, Tmt1a2, Tnfaip6, Tnfrsf25, Trim75, Tshz2,
Ttc36, Ttll6, Ttr, Tuba1c, Ucp1, Unc5cl, Ush1c, Usp18, Vax2, Vmn1r48, Vmn1r54, Vnn3, Wdr86, Wdr95, Wfdc2, Wmp, Xaf1, Xlr3b, Xlr4c, Yipf7, Zar1, Zcwpw2, Zfp213, Zfp352, Zfp36l1,
Zfp575, Zfp873

Down-regulated or lower (273):
Zfp960, Or52e15, LOC624295, 2810019C22Rik, Dlk1, Gabra6, Gm7420, GM20215, Atr, 9030425L15Rik, Stag2, Cbln1os, Gm14326, Tpbg, Rdh7, Calb1, Aoc1l2, Wnt1, 1700072H12Rik, Grm4, D5Ertd505e, Fut9, 9430047L24Rik, 5330423I11Rik, B130034C11Rik,
C230037E05RIK, C4bp-ps1, C530014P21Rik, Cstad, Zwilch, Col23a1, A730073F16RIK, Rtl3, Pcp2, C130051F05Rik, Alg13, Sema4g, C030047K22Rik, Plekhd1, Smarca1, Ogn, LOC552908, E230008J23Rik, Rasip1, Ttpa, Ccl21a, Cep295, Gm13648, Zfp119a, Mpp4,
Gm4988, D2Ertd612e, Casp1, 9630001P10Rik, D830026I12Rik, Ntsr1, LOC553089, 9530019H20Rik, Wnt4, Reep6, Dnttip2, Zfp354b, Nr2f2, Zfp810, Thoc2l, Prkdc, GM20298, Cd44, Prl, Tenm1, Zfp748, Gpr22, A730059M13Rik, Exph5, Slc1a6,
2410006F04Rik, Zfp946, Gpr25, BB182297, Msantd5f10, Pde4d, Nkx3-1, Pth2r, Dpy19l2, Chn2, Cdk18, Kntc1, Pomc, Cntln, Ltbp2, Zfp433, D830025C05Rik, Myh7, Il1rapl1, Zfp958, Zic1, 9630002A11Rik, 4930423K06Rik, Clec2m, Thbs3,
Calb2, Hpcal1, E130014H10Rik, Lrrcc1, C77609, Tceal9, Trav3-3, Fxyd6, AI503316, LOC100504612, 6330415B21Rik, Zfp638, 6430597G12RIK, Nbeal1, Cfdp1, Zgrf1, Olfm3, 6720477C19Rik, Prph, Cbln4, 4933437I04Rik, 9530056K15Rik, 2700089I24Rik, Fat2, A230058F20Rik,
Esco1, Olfm2, Gpr101, Cntn6, 4432414F05Rik, GM19888, 5031426D15Rik, D10Ertd761e, Cnpy1, A430081F14RIK, En2, Cbln1, Plagl1, C77815, B3galt2, 9530046B11Rik, B230337E12Rik, AU041480, 2900084O13Rik, Mettl24, BC051142, Trp53i11, LOC100504348, Rps6ka6, Dek,
Hmcn1, Arhgap6, LOC102631739, Ift74, 9330109K16Rik, C030009O12Rik, Mir100hg, Efcab7, Trhr, AK129341, AI605517, Cops2, Gh, Zfp930, Gm7072, Krt12, Ces2g, Zfp758, AA409587, Smoc1, 4832406H04Rik, Zfp386, Brcc3, D330040H18Rik, Mab21l1,
Gpc3, B930025B16Rik, Ifit1bl1, BC027072, Agxt2, Zfp51, Npm1, AI956758, Cntn5, 9530097N15Rik, Exosc6, Rasef, Epha8, Crtam, A230103L15Rik, AU021001, Pdzph1, Dpp10, 3110039C02Rik, Nr1d1, D3Wsu106e, Kitl, Tle2, Tdrd5, 1700021P04Rik,
A230059L01Rik, 9030622M22Rik, 4833423F13Rik, Lce3a, Zfp711, Galnt13, Vgll3, Plxnd1, 2810043O03Rik, Nnat, Haus3, Zfp85, Zfp781b, Vegfd, Serpina3g, Lhx1os, Zfp472, Zfp759, Shf, D10ERTD584E, Gm14434, Eea1, 9230108I15Rik, Gabrg3, A230055J12RIK,
AU015148, Ppp1r17, Zdbf2, 2900027M19Rik, A130004G07RIK, Zfp40, Ca8, Gabra2, Uncx, Nipsnap3a, Iqank1, Baiap3, D5Ertd798e, Il22, Rspo3, Pyroxd1, Zfp119b, 4930570G19Rik, Glra2, 9630005C17Rik, C80998, Usp34, D030002E05Rik, A930041H05Rik, D15Ertd509e,
6430537K16Rik, Dkkl1, AI448984, Smc5, 9630021D06RIK, Zfp423, A930011G23Rik, D10Ertd709e, Rbm20, AI849538, 5330431K02Rik, A330076H08Rik, Ssb, Smc4, B830007D08Rik, Fabp7, C78760, 5730409L17Rik, Gpr165, Arhgap5, Kdm8, 2210418O10Rik, Cbln3

Set: Depression DOID-1595 mouse GSE26025 sample 463
Study: GSE26025
